# linc1411 experiment 99

Organism: Mus musculus
Source: LncRNA2Target, expression changes after lncRNA knockdown or overexpression

Genes that go up (83):
Tgm5 Chfr Serpinb1c Tfap2b Met Dcun1d3 Msra Msl3 Asf1a Dnai3 Zfy1 Nfkb1 4930401C15Rik 8430432A02Rik Slc25a29 Marveld2 Drd4 Lzts1 Ttbk1 Pitx3 Bace2 Rxfp1 Gpx2-ps1 Lifr Cycs
Dpp3 Uqcrq Zfp458 Slc2a12 Shc3 Ssmem1 Tgfa Rarres2 Nsd1 Smpd3 Nrap Sdr42e1 Ackr5 Tek Jaml Ceacam18 Ptgdr2 Zfp85 Plaat5 D630045J12Rik Trpm6 Scml2 Pbx1 Krt28 Spmip4
Rnf138rt1 Tbkbp1 Serpina4-ps1 Mrgpra4 Gpc6 Trim3 Rptor Prmt8 Dennd5b Tubg2 Dclre1b C130070B15Rik Gsdma2 1700025G04Rik Dhdh Chia1 9630041I06Rik Tafa4 Xlr3c Proz Ceacam12 Maml2 Lcor Igh-VJ558 Acsm5
Crybb2 Zswim9 Tbck Mef2d Plod3 Hoxc10 Gprin1 Ifnb1

Genes that go down (39):
Abraxas2, Ado, Amotl2, Ankrd13b, BC031181, Ccdc136, Cwf19l1, Dhx35, Ehmt2, Eif1ax, Ephx1, Fam219b, Farsb, Fkbp11, Gde1, Gm7293, Gpa33, Gusb, Ildr1, Kctd10, Lamtor3, Lsm8, Mettl23, Morf4l1, Mrps28,
Mylpf, Pusl1, Rab6a, Rasa4, Rbp7, Rhno1, Rnaset2b, Rps16, Rps19, Sac3d1, Serpinb6d, Spata2, Ttc5, Ywhae
